Organism: Homo sapiens
Source: Harmonizome dataset Carcinogenome Chemical Perturbation Carcinogenicity Signatures
Set type: small molecule perturbation
Association: gene-small molecule perturbation associations by differential expression of gene following small molecule perturbation
Measurement: gene expression by L1000 assay

Increased expression (12):
PPARG TSEN2 COMP ADGRE5 CNRIP1 CTNNAL1 IKZF1 TOMM34 OLFML2B PSMD10 CDCA4 MAP7

Decreased expression (16):
HMG20B ADH5 KRT14 RPLP2 RBM34 BHMT2 ADH7 LRP5 BAX HEATR1 TOMM20 RPL38 GGPS1 TKT ACSM2A WDR26

Gene set: CRCGN017_MCF10A.TP53.M_24H:C17
acrolein 34.33 um perturbation at 24 h in MCF10A.TP53.M (Carcinogenome)
